Organism: Homo sapiens
Source: Enrichr library LINCS L1000 Chem Pert Consensus Sigs
Set type: genes differentially expressed after treatment with a drug or compound
Resource: https://maayanlab.cloud/sigcom-lincs/#/Download

Up-regulated or higher (242):
BLVRB, CARMIL1, BAALC, PHGDH, CD14, SLC2A4RG, VEGFA, SLC37A4, MAPK1, CARHSP1, PGAP3, IGFBP2, GATM, MRPS18B, PEX11A, SERP1, DHRS3, ELL2, SOX9, FAXDC2, UBE2C, IMPDH2, ERAP2, LTBP1, MAOB,
EIF4B, CHL1, PAK1, SRSF1, COPS7A, HBD, FRMD4B, G0S2, CD34, MICAL2, R3HDM2, GRB7, OAS2, NUSAP1, MECOM, HSPD1, ADM, FRAT2, SLC2A5, CHAC1, BHLHE41, KLK10, APEX1, ATF5, OPTN,
GLUL, TF, F3, ETNPPL, IPO7, CSRP2, ADD3, KAT7, NR2F2, RAI14, CSF1R, CAMK2N1, MMP1, RPP38, IQCK, ESRP1, HSP90AA1, COG7, DVL3, NME4, SLC15A2, ACTA2, DAZAP2, CRAT, PPBP,
TPD52L1, LOX, MEIS1, NEBL, GSTA1, RPP40, MS4A6A, RAB27A, PFKP, EIF4EBP1, SERPINB3, WFDC1, TMC5, PDE4B, RARRES1, GALNT3, GYPC, A2M, HMGCS1, PDGFC, PF4, ARHGAP26, SRC, TNFSF10, MUC5AC,
CD74, CIAO3, ALDH5A1, SLC44A4, PER3, SLC27A2, GALNT6, FCN1, USP18, PI3, FCGR3B, SERBP1, DRC9, SET, CLCN3, FGFR3, SLC4A4, ITGA6, DDIT4, OAT, SLC6A14, MLF1, CETN2, IDI1, PXMP2,
HLA-DRA, BSPRY, GDI2, LAGE3, CDK14, PITX1, RAC2, RSL1D1, GLE1, STEAP1, SLC16A1, MEF2C, TCN1, CDCA4, ANXA1, NDRG2, CEBPB, IFRD2, MED24, MEIS2, PYCR1, GPRC5B, ME2, SRPRB, DCXR,
NMD3, FOXG1, ATP5F1C, SPARC, ABLIM1, ATXN1, NPM1, NUDT4, HMBS, DDIT3, GMDS, CREB3L1, EIF3E, SLC6A8, MLEC, PKIG, PPP1R13B, EYA2, HLA-DRB1, CCNB1IP1, RPS5, SLC25A37, TRIB2, PIP5K1B, ATF4,
GPM6B, TUBB2A, BAMBI, SLC22A4, CXCL8, TARBP1, CANX, MAFB, HLTF, SLC47A1, MXI1, FXR1, PRPF4, NHERF1, ALDH3A1, BZW2, LYZ, AKR1A1, GNA13, KLK11, MRPL40, FOXC1, AKR1C3, UPF2, AK4,
RFNG, TNIK, SLC39A4, UTRN, PHB2, FZD5, HDHD3, BCAT1, TPX2, ALDH6A1, AHSP, PROM1, AQP9, CEMIP, MSMB, BBOX1, NFATC3, PPM1H, RBP1, SERPINB5, IDH2, LTF, SMC2, EIF3D, LMO4,
CAST, ADSL, ATP5MC2, PAICS, NME1, IGFBP5, SLC4A1, RNF167, FABP7, PTHLH, VNN1, ALAD, ATXN7L3B, S100A7, CALB1, PSAT1, PTPRZ1

Down-regulated or lower (243):
RALGAPA1, STK25, NNMT, INSM1, CHGB, JCHAIN, EIF4G1, SRD5A1, ASS1, CST6, NPTX2, APMAP, MET, MX2, COL14A1, COL6A2, TIMP1, PLAAT3, PDE1A, SLC26A2, NKX2-1, EPB41L3, TMSB15A, KRT8, CCL19,
SLC38A1, ADGRF5, MCUB, TSPAN12, MGLL, CCN1, ESR1, BTBD3, CD55, LY96, EXT1, DOCK9, APOD, FABP4, ATP2A3, RGS2, EBI3, GSPT2, ACKR1, TPD52, TMED5, TFPI, SLC30A1, TAF2, FBLN1,
INA, KCNE4, LSM5, SLC22A17, MTCL1, PPARG, JMJD6, SLIT2, ACADVL, EEF1A2, CXCL13, GOLGA8A, LMO3, RNF115, ACSL1, ZNF83, KRT19, KCNK3, ITSN2, MRPL13, DNAJA3, ADIRF, LAMB1, ELOC, SDC4,
FBLN2, MAPK8IP3, RFTN1, STAT6, SCUBE2, NMNAT2, FRZB, RCAN2, HSPB8, SST, CELF2, TNFAIP8, MEST, SLC75A1, CFH, C2CD2, CEACAM7, FUT1, WTAP, ELF4, NT5E, DHRS2, ARID4B, SLC2A6, SLC19A2,
ADGRG2, MYOF, ELANE, NPY1R, GLS, SCNN1A, SCG5, BRD4, SEC23A, TCTA, SMAD7, OBSL1, RAPGEF5, SOD3, C7, MBP, WASHC5, LPCAT1, TSPAN13, CXCL14, USP3, CRABP1, RASSF2, TMEM100, SCGB2A2,
SAMSN1, CYFIP2, RARRES2, JAM3, NID1, LY6E, ETNK1, STMN2, CAVIN3, MT2A, RGS16, PTGDS, ETS2, ARHGAP29, MMP2, GCH1, ADH1B, TIMP3, PLAC8, MMP7, RTN2, ACKR3, BCAM, SLC39A6, GNG11,
DCPH1, CR2, SFN, TRIO, LTBP4, KRT14, PLEKHM1, OPN3, CCND1, IL1R1, KRT18, CLU, DNAJB14, LUM, RUFY3, GPR183, UCP2, EGR2, PPP1R17, ATP1B3, NVL, CPB1, HSD17B2, ANKRD10, FOXO1,
DUSP11, SLC25A24, EDEM1, ITGAV, TCL1A, TFF3, VAMP1, SLCO4A1, EMP2, NELL2, CDS2, TMEM131L, ZNF586, ASL, IGFBP4, ADAMTS1, SOCS2, MDFIC, MOB4, CCL21, ARHGAP44, GSTT1, CLIC5, GSTM3, GRK5,
SLC20A1, TMEM176B, MAEA, LDOC1, COX17, SCGB1D2, KRT7, SFTPB, PLIN2, TFPI2, DEGS1, SERPING1, IL7R, CRIP1, CD40, CRABP2, FNBP1, MFAP5, PVALB, ISG20, PRKAR2B, ARNT2, AZGP1, EPHA3, SNAP25,
CLEC3B, CFD, BEX1, STK26, PMP22, AMIGO2, CNIH4, TENT4A, USP7, PNKP, NFKBIA, PIEZO2, DCLK1, NIT1, POU2AF1, BMP2, TOX3, GAL

Gene list: GDC-0834
